Organism: Homo sapiens
Source: Harmonizome dataset LINCS L1000 CMAP Signatures of Differentially Expressed Genes for Small Molecules
Set type: small molecule perturbation
Association: gene-small molecule associations by differential expression of gene following small molecule perturbation
Measurement: gene expression by L1000 assay

Increased expression (72):
CHAC1 BTG1 PLA2G4A MTSS1 TFPI2 ASS1 L1CAM CFB CDKN2A RAPGEF5 HLA-DQA1 CEP57 TNFRSF11B MMP9 SHC1 COL1A2 DNAJB2 CD44 COL6A3 SPTLC2 PLK2 KRT15 COL3A1 MT1E WNT5A
MKNK1 SCGB1D2 CHN2 PDZK1IP1 ARNT2 CPE H1-2 ROBO1 TFAP2C AZGP1 SLC11A2 PEG10 VEGFA TRIM2 LYZ DCN CD24 XIST DDIT4 HSPA6 GREM1 HLA-DPA1 DNAJB1 THBS2 CBS
LITAF RTN2 1060P11.3 SNX13 NIT1 TPD52L1 SGK1 HTRA1 ASNS LGALS8 RGS2 SLCO3A1 SYNGR2 GULP1 HSPA8 SERPINF1 SOD2 TMSB15A CCNG2 CD40 MMP2 FN1

Decreased expression (52):
ABHD2 AGR2 AKR1C3 ALDH5A1 B4GALT1 BHLHE41 CD36 COL4A3 CST3 CTSG CXCL3 DDX3Y EHD1 EIF1AY EPHX1 FABP4 FABP5 FEZ2 FKBP1B FLNA FOLR1 GALNT1 GPX2 GPX3 HAS2
HEY2 ITGB1BP1 KDM5D LY6D MALL MCUR1 NACC2 NFATC3 NRN1 PLEC PNMA2 PODXL RAB11FIP1 RBMS1 RPS4Y1 RRAGD RRS1 SATB1 SPTBN1 SRC SRPX SRSF6 TCN1 THBD TLR4
TNS1 UPK1B

Gene list: BRD-K76042595_-666_MCF7_6.0_h_10.0_um
